Tgfbeta-Prmt5-Mep50 H4 Arginine Coupled GSE80182 2
Homo sapiens, Enrichr library RNAseq Automatic GEO Signatures Human

Study: GSE80182
Set type: genes differentially expressed between conditions of a GEO RNA-seq study

Up-regulated or higher (250):
NF2, PTPRF, SH3RF1, PLOD2, DTNA, CAVIN1, SACS, ELOVL2, RSL24D1, MET, THAP12, JUN, LMNB2, ATL3, GNG12, BMAL2, VIM, KRT80, CREB5, CYRIB, CYFIP2, SLC25A37, CLTC, NAV3, ATP5MC1,
TXNDC12, FJX1, ELFN2, FRMD4A, PALM2AKAP2, HPGD, ITGA2, PRKCA, TMEM167A, EGFR, RAI14, AC011043.1, PLS3, WWTR1, PVR, ANLN, AKR1B10, TP53, LYPD1, TUBB3, UBTF, CCN2, NT5E, DDAH1, PRP4K,
LACTB, DDX60L, PKP2, RYK, PTK2, ITGA3, MYBL1, NPR3, CDC42EP3, DBN1, COL3A1, BMP2K, SLC39A6, NEK6, STK39, MOK, TGFB1, MORC4, KLF6, KIAA1549L, CRYBG1, SFRP1, ST6GAL2, MAPK6, SEMA3E,
TGFB2, ETS1, XPOT, LAMC1, CDC20, ARNT2, JPT1, RAB3B, ESAM, CDH4, COL12A1, PFKP, PLK2, TSPAN14, MTMR1, HEG1, CEBPG, NRP1, EPHB2, STC2, TBL1XR1, C12orf75, TRMT6, DEK, MT2A,
FRAS1, WDFY1, TMED5, ABR, GALNT10, SETD7, MYOF, COL18A1, ZEB2, LPCAT1, KDELR2, CORO1C, NUCKS1, SRGAP2B, VGF, EFNB2, IFFO2, LTBP4, PLCE1, GLI3, CAV1, SRGAP2C, COL6A1, IL4R, PMEPA1,
ATP10A, CACNA1H, SEPTIN7, MARK2, PM20D2, NCAPD3, PTMA, EPB41L4B, CX3CL1, ROR1, ASPNAT, CLDN2, CA12, EEA1, UBR7, FOSL2, CAMK4, FOXK2, CCN1, SLC6A15, LGALS1, NRG1, BMP5, EPHA5, SYNE1,
CPNE1, RGS2, ABCA1, CELSR1, LRATD2, TPM1, OCLN, ARSJ, UBASH3B, ATP1B1, KCNH1, CAMKK1, GPD1L, FZD6, CAV2, LAMC2, TXNDC5, PKP4, SDC1, ANXA3, CHST15, PLAU, PRNP, SKI, NCS1,
HMGA2, TMEM132A, TMTC3, PRELID1, VCL, JADE2, MTSS2, OTUD6B, COL6A2, KIRREL1, HNRNPUL1, CKB, AKR1B1, EEF1A2, CSRP1, CALM1, ARL5A, LOXL2, CUL3, NFKB1, COTL1, KIF5B, JAG1, CLDN1, FLNB,
AXL, SLIT3, CTPS1, HMGB3, CD44, HAS3, SAMD4A, ABCA3, SSH2, LGALS3BP, HNRNPUL2, CD24, CKAP2L, EIF3C, HAVCR1, ETS2, UPK1B, ITPK1, CCDC80, OAT, EIF4G2, NUP58, AHNAK, SNAP23, EFHD2,
PHLDB2, FOXP1, CELF1, HSP90AA1, ITGBL1, DDI2, DARS2, CHD3, FERMT2, RBMS2, RASSF2, DCBLD1, RIN2, GLO1, TSPAN15, MYO1B, SERPINE2, OGFRL1, ZNF367, CITED4, GPRC5B, COL5A1, ANKRD1, CYBRD1, COL4A1

Down-regulated or lower (250):
FOS, SLCO2B1, CH507-42P11.8, TCIM, TGFBR3, SQLE, SPP1, INSL4, EPB41L1, ANKRD52, DUSP1, DTX4, OPN3, FLRT3, PERP, GREM2, FRK, CPS1, CYP24A1, THSD7A, TENT5A, CD55, CFH, HTATIP2, SLC38A2,
PRSS23, PMM2, SLC2A3, LIMCH1, COX15, KYNU, RAB5IF, MEGF9, AGR2, DKK1, ACAT2, CCND3, PPP2R1B, CYP4F11, RHOF, CDR1, FADS1, PDS5B, RAB27B, SIK2, PIEZO1, CNTN1, PEG10, PDLIM5, AFF4,
FGB, GLA, GLIS3, VPS54, PDE3A, MAP2, ARID5B, MGST3, IL18, HECW2, PRMT5, CYB5B, MTARC1, EPHA3, LGR4, MAVS, RASSF9, ZFAND5, GPRC5A, ID1, AKR1C2, MVD, HSPA2, C5AR1, CCPG1,
PDK4, TMTC1, CTDSP2, SCARA3, GAREM1, IGFBP4, GNAI1, NXN, KRT10, AKR1C3, CASTOR3P, FURIN, PGD, GREB1L, MAFK, ELF3, XBP1, RPN2, PREPL, C1QTNF1, LMO7, PSMA6, PHLPP2, PDHB, NTS,
CCND1, DUSP16, MSMO1, FOXC1, VEGFC, RBM20, CLU, ITPRID2, NSDHL, JUP, ITGA5, MGLL, HIPK3, TNPO1, KLF5, ARID3A, TFPI2, RTN4RL2, SNX17, NR4A1, DNHD1, HMGCS1, ANXA1, DACT2, NR4A2,
IDI1, TNFRSF21, C3, VPS37A, TXNRD1, EPHX1, LEF1, SLC16A4, FGL1, TEAD1, IRS1, TOB1, QPRT, GABARAPL1, ANXA10, ATG13, OAS1, ACSL1, TMSB4X, AKAP12, CDKN1B, MAP2K3, EDN1, FAM222B, PLA2G4A,
ADD1, CRIM1, PHLDA1, VSIR, SOAT1, SHC1, AHR, CDC37, TGFBR2, KLB, UNC5D, S100P, LGSN, HEATR5A, CFAP263, ITGAV, SC5D, AHNAK2, FDPS, PTP4A1, CAT, GPRIN3, PTGS2, DHCR7, NR2F2,
RPL7, DUSP4, HIF1A, ETV4, B4GALT1, BAMBI, PCSK9, LIPA, ALDH1A1, PTPRU, PDE4D, TM4SF4, CTH, WASF2, OSGIN2, NCOA3, PFKFB3, STON2, GLP2R, TFPI, CCDC68, KRT18, TDP2, NOTCH3, ABCC2,
TMCC1, HAS2, ID3, HPD, SRGN, FDFT1, CTSL, SAMD11, FUCA2, DHCR24, ASB4, SGMS1, KDM5B, GRAMD1B, CCDC34, MIGA1, ACSL4, NR4A3, FGA, RASGEF1B, TM4SF1, AMOTL1, GPX2, SLC7A2, CD46,
CYP51A1, NAMPT, CLOCK, KRT8, RBM24, USP9X, ACSS2, CBLB, RIMS4, PLEKHH2, ERRFI1, SERINC5, SCARA5, IDH1, TMEM97, AKR1C1, ANXA4, FMN1, NFIL3, AGTPBP1, CP, TSC22D2, NTN4, TRIM2, MRPL24
